Set: CPC006 RMUGS 6H-vorinostat-10.0
Species: Homo sapiens
Database: Enrichr library LINCS L1000 Chem Pert
Set type: genes differentially expressed after treatment with a drug or compound
Resource: https://clue.io/

Up-regulated or higher (100):
- AGRN (agrin)
- AHCYL2 (adenosylhomocysteinase like 2)
- AKAP1 (A-kinase anchoring protein 1)
- AKAP10 (A-kinase anchoring protein 10)
- AKR1C3 (aldo-keto reductase family 1 member C3)
- ALAS1 (5'-aminolevulinate synthase 1)
- ALDH3A2 (aldehyde dehydrogenase 3 family member A2)
- AMDHD2 (amidohydrolase domain containing 2)
- ANKRA2 (ankyrin repeat family A member 2)
- ANXA11 (annexin A11)
- APOE (apolipoprotein E)
- APPBP2 (amyloid beta precursor protein binding protein 2)
- ARHGAP19 (Rho GTPase activating protein 19)
- ARHGAP22 (Rho GTPase activating protein 22)
- ARHGAP28 (Rho GTPase activating protein 28)
- ARSD (arylsulfatase D)
- ASAP3 (ArfGAP with SH3 domain, ankyrin repeat and PH domain 3)
- ATF4 (activating transcription factor 4)
- ATP6V0A1 (ATPase H+ transporting V0 subunit a1)
- ATP6V0A2 (ATPase H+ transporting V0 subunit a2)
- ATRX (ATRX chromatin remodeler)
- BAX (BCL2 associated X, apoptosis regulator)
- BCL7A (BAF chromatin remodeling complex subunit BCL7A)
- BCL7C (BAF chromatin remodeling complex subunit BCL7C)
- BFSP2 (beaded filament structural protein 2)
- BNIP3 (BCL2 interacting protein 3)
- BSPRY (B-box and SPRY domain containing)
- C6orf62 (chromosome 6 open reading frame 62)
- CA5BP1 (carbonic anhydrase 5B pseudogene 1)
- CACNA1D (calcium voltage-gated channel subunit alpha1 D)
- CALCRL (calcitonin receptor like receptor)
- CAPN9 (calpain 9)
- CCDC144A (coiled-coil domain containing 144A)
- CCL8 (C-C motif chemokine ligand 8)
- CCNA1 (cyclin A1)
- CCNA2 (cyclin A2)
- CCNC (cyclin C)
- CCND2 (cyclin D2)
- CD3E (CD3 epsilon subunit of T-cell receptor complex)
- CDKN2A (cyclin dependent kinase inhibitor 2A)
- CLEC4A (C-type lectin domain family 4 member A)
- COL1A1 (collagen type I alpha 1 chain)
- CPNE6 (copine 6)
- CRISP1 (cysteine rich secretory protein 1)
- CTSS (cathepsin S)
- DAG1 (dystroglycan 1)
- DCUN1D4 (defective in cullin neddylation 1 domain containing 4)
- DNAH3 (dynein axonemal heavy chain 3)
- EPS8 (EGFR pathway substrate 8, signaling adaptor)
- FAM174C (family with sequence similarity 174 member C)
- FBXO24 (F-box protein 24)
- FERMT2 (FERM domain containing kindlin 2)
- FLAD1 (flavin adenine dinucleotide synthetase 1)
- FZD9 (frizzled class receptor 9)
- GADD45A (growth arrest and DNA damage inducible alpha)
- GJB5 (gap junction protein beta 5)
- GP9 (glycoprotein IX platelet)
- HAB1
- HSPH1 (heat shock protein family H (Hsp110) member 1)
- IGFBP6 (insulin like growth factor binding protein 6)
- IGHM (immunoglobulin heavy constant mu)
- ISOC1 (isochorismatase domain containing 1)
- ITGB3 (integrin subunit beta 3)
- KIT (KIT proto-oncogene, receptor tyrosine kinase)
- KLHL22 (kelch like family member 22)
- LAMA3 (laminin subunit alpha 3)
- LAP3 (leucine aminopeptidase 3)
- LIMCH1 (LIM and calponin homology domains 1)
- MAP3K4 (mitogen-activated protein kinase kinase kinase 4)
- MELK (maternal embryonic leucine zipper kinase)
- MPIG6B (megakaryocyte and platelet inhibitory receptor G6b)
- MRM1 (mitochondrial rRNA methyltransferase 1)
- MRM2 (mitochondrial rRNA methyltransferase 2)
- MSH6 (mutS homolog 6)
- NOTCH1 (notch receptor 1)
- NPBWR2 (neuropeptides B and W receptor 2)
- NPRL3 (NPR3 like, GATOR1 complex subunit)
- NR0B1 (nuclear receptor subfamily 0 group B member 1)
- NR0B2 (nuclear receptor subfamily 0 group B member 2)
- NR2F6 (nuclear receptor subfamily 2 group F member 6)
- PLS1 (plastin 1)
- PMP22 (peripheral myelin protein 22)
- PMPCA (peptidase, mitochondrial processing subunit alpha)
- PNLIPRP2 (pancreatic lipase related protein 2 (gene/pseudogene))
- POGLUT2 (protein O-glucosyltransferase 2)
- PRPF18 (pre-mRNA processing factor 18)
- PTPN21 (protein tyrosine phosphatase non-receptor type 21)
- PTPRC (protein tyrosine phosphatase receptor type C)
- RARB (retinoic acid receptor beta)
- RASL12 (RAS like family 12)
- RETREG2 (reticulophagy regulator family member 2)
- SOS2 (SOS Ras/Rho guanine nucleotide exchange factor 2)
- ST3GAL6 (ST3 beta-galactoside alpha-2,3-sialyltransferase 6)
- STX1A (syntaxin 1A)
- TAF1A (TATA-box binding protein associated factor, RNA polymerase I subunit A)
- TAF7L (TATA-box binding protein associated factor 7 like)
- TEDC2 (tubulin epsilon and delta complex 2)
- TMEM97 (transmembrane protein 97)
- ZNF451 (zinc finger protein 451)
- ZNF586 (zinc finger protein 586)

Down-regulated or lower (62):
AASDHPPT, ABHD2, ADM, ADRB3, AGK, AP1M2, APEH, ARID4B, ARIH2, ASGR1, ATRAID, BLK, BMP4, CADM4, CAPN10, CAV1, CCHCR1, CD28, CDKN1C, CISD1, CRB1, CSPG5, CYTH1, DAXX, DMAC2L,
DNAJC4, DOK4, DPYD, DTX3, ELAVL1, ELF5, ERLIN1, EVL, EYA2, FGA, FTSJ1, GET1, GNG11, GNPDA1, GPHN, GPR137, HDGFL3, HHEX, HILPDA, HSPB1, IFNA2, IL21R, JMJD6, KCND3, METTL4,
MIA2, NEMP1, NOC2L, OXA1L, PUM2, RAB3GAP1, RBM48, RECK, RPAP1, RUVBL1, TUBB6, ZSCAN12
